# ARX KO MOUSE GSE12609 CREEDSID GENE 27

Organism: Mus musculus
Source: Enrichr library TF Perturbations Followed by Expression
Set type: genes differentially expressed after knockdown, knockout, mutation or overexpression of the named gene
Resource: http://www.ncbi.nlm.nih.gov/geo/

Up-regulated or higher (216):
Gap43, Cox5a, Smarcd3, Lmo1, Slc25a3, Phlda1, Tsc22d1, Tmx4, Mest, Tubb2a, Eef1a1, Coxfa4, Zic1, Ndfip1, Rpl9, Ly6h, Rapgef2, Dner, Laptm4a, Sst, Snap47, Ndn, Trib2, Nnat, Ube2s,
Rprm, Bex3, Eif3f, Csrp2, Sumo2, Atp5f1e, Gstp1, Lmnb1, Dcc, Rps5, Atp5mc3, Atp6v0c, Chmp4b, Hint1, Scarb2, Rpl13a, Scrn1, Pcyt1b, Pfdn6, Sox6, Arx, Rpl32, Tmem130, Pbx3, Ebf3,
Saraf, Fzd1, Vti1b, Tuba1b, Rps9, Gpm6a, Lsm4, Zdbf2, Rpl4, Gng3, Khdrbs2, Ndufa8, Scamp1, Tspan13, Rpl15, Klhl23, U2af1, Tbca, Celf4, Naca, Smarce1, Zcchc12, Cox4i1, Sdhb, Tle1,
Psmb6, Tspyl4, Stmn3, Cox6b1, Rpl10, Nap1l5, Rpl18a, Rsrp1, Gucy1b1, Vps28, Dynlrb1, Rpl27a, Tmem223, Lmo3, Ndufb11, Dbi, Pcdh19, Ndufc2, Mmd, Atp5f1b, Psma2, Prdx2, Ppp2r1a, Taf9, Prnp,
Cox5b, Psmb4, Fhl1, Prkar2b, Fxyd6, Gng10, Nts, Ndufa3, Copz1, Actb, Fth1, Rasgef1b, Myl6, Lxn, Atp6v1f, Tma7, Lhx6, Stmn4, Etv1, Chchd2, Abat, Pdcd5, Pgrmc1, Rps25, Enc1,
Slc25a4, Cadps2, Dynll2, Hap1, Ndufv3, Fabp7, Rbp1, Pcdh17, Map2, Bex2, Psmd8, Calm2, Arf1, Lmo4, Prkar1a, Glod4, Plcxd3, Fem1b, Gbx2, Gstm5, H2bc27, Selenok, Atp6v0e2, Bhlhb9, Sox2,
Mbip, Fam32a, Srsf5, Tpt1, Pxylp1, Gprasp1, Serinc1, Gpr85, Srp14, Bex1, Bhlhe22, Prmt1, Rpl6, Dlx1, Hspa8, Tle4, Prmt2, Rpl7a, Rps23, Map1lc3b, Tox3, Tuba1a, Snx17, Rtn1, Reep1,
Gabarapl2, Rps27a, Nrp1, Stx7, Cpe, Gprasp2, Gsdme, Dusp26, Ctbp2, Magel2, Rps7, Scg5, Dlx2, Pkia, Calb1, Nsfl1c, Snrpn, Tcf4, Hacd3, H3f3a, Rps2, Blcap, Mllt11, Ndufb6, Stmn2,
Sub1, Hsbp1, Negr1, Tspan6, Tceal9, Erh, Fgf13, Snap25, Atp5pf, Eif4a2, Maged1, Tbcb, Rab8b, Rps29, Phyhipl, Psmb7

Down-regulated or lower (298):
Taok1, Pbrm1, Ero1a, Eif3a, Rplp0, Slc12a2, Tpr, Hnrnpu, Trim28, Bms1, Fat1, Mcm4, Smarca4, Tmem123, Xpo1, Shb, Pcbp2, Cdk2ap1, G3bp2, Eef2, Snrpe, Ddx3x, Septin3, Gad2, Hdac2,
Rbm7, ZNF292, Rpl10a, Nme2, Lrch2, Nap1l1, Ubl3, Ddx5, Pabpc1, Ncapg2, Ccna2, Dennd5a, Rps6, Eif3e, Septin7, Golm1, Tead2, Ezr, Ivns1abp, Khdrbs1, Ube2c, Cdh2, Pfn2, Rrm2, Kpnb1,
Ddx39b, Rpl28, Cdca7, Ezh2, Mcm6, Cnot6, Hnrnpa2b1, Anp32a, Ptp4a2, Nav1, Smc4, Pdpn, Tmem47, Rpl36al, Rpl36a, Dnajc9, Rheb, Usp22, Eif4g2, Acat2, P4hb, Tcerg1, Prim1, Sox11, Plagl1, Sh3bgrl,
Rbm5, Actr3, Ackr3, Matr3, Ccar1, Ctbp1, Fyn, Ccdc88a, Tipin, Tpi1, Rack1, Nono, Spag9, Upf3b, Zbtb20, Ldha, Ccng2, Ebf1, Psmd6, Rab6a, Tubb2b, Ubc, Eif2s2, Dstn, Elmod1,
Rpl23, Dact1, Bcl11a, Tcp1, Nucks1, Isl1, Pbk, Pigq, Rplp2, Mex3a, Tox2, Ccnd2, Hsp90ab1, Npm1, Igfbp4, Bach2, Kpna2, Csde1, Rnaseh2b, Ptprz1, Mex3b, Crmp1, Pcnp, Rgs2, Mcm7,
Psip1, Top1, Nfib, Tubb3, Mtf2, Mtpn, Ccp110, Ckb, Frmd4a, Ephb1, Cenpe, Gars1, Ints6, Ybx3, Sybu, Dync1i2, Mad2l1, Malat1, Cyb5r4, Gnai2, Mdk, Ina, Bcl11b, Bub1, Spata13,
Cks2, Miat, Cfl1, Klf7, Gdi2, Birc2, Kif26a, Cenpf, Hnrnph1, Nipbl, Lrrc58, Foxg1, Zc3h11a, Hnrnpa0, Arl6ip1, Ccnl1, Rasa1, Rbm25, Gpc1, Ccni, Arhgap11a, Vstm2a, Tkt, Cited2, Plxna2,
Nucleolin, H1f0, Naa15, Hnrnpa3, Ctnna2, Smc3, Anp32e, Ywhae, Lamp1, Sf3b1, Dek, Ptma, Anp32b, Strn3, H2ax, Pum1, Marcks, Macroh2a1, Cct6a, Rock1, Ipo7, Tfdp1, Vcp, Mis18bp1, Rarb,
Paics, Pcbp1, Irs1, Tbl1x, Zbtb18, Dhx36, Gas2l3, Ddx1, Ankrd50, Ppm1g, Neurod6, Meis2, Dcx, Casp8ap2, Atrx, Septin9, Clic4, Rad21, Vim, Hspd1, Wdr82, Cemip2, Glcci1, Ssrp1, Foxp1,
Cxcr4, Psmd14, Ago1, Usp1, Ddah2, Septin5, Sp1, Mn1, Rplp1, Rpl14, Rdx, Cdk1, Top2a, Dleu2, Rpl39, Tac1, Lratd1, Epha4, Luc7l3, Rps8, Cop1, Hnrnpll, Hmgn5, Apbb2, Hmgcs1,
Mcm2, Celf2, Bclaf1, Hycc1, Bpnt2, Prc1, Thoc2, Hsp90aa1, Ptges3, Ro60, Pak3, Epha3, Eif5, Foxp2, Cse1l, Rps26, Ddx6, Efhd2, Maf, Cct2, Zc3h15, Sfpq, Odc1, Mki67, Nbea,
Nr2f1, Lhx8, Msh6, Klhl13, Pgk1, Rps10, Mex3c, Set, Flrt2, Prps1, Mboat2, Hnrnpul1, Psmc3, Dpysl2, Rpl21, Haus3, Abracl, Nrep, Nefl, Fbxo5, Srsf6, Nudt4

Study: GSE12609
